Set: CRCGN015_MCF10A_48H:M03
Species: Homo sapiens
Database: Harmonizome dataset Carcinogenome Chemical Perturbation Carcinogenicity Signatures
Description: nitromethane 11.09 um perturbation at 48 h in MCF10A (Carcinogenome)
Set type: small molecule perturbation
Association: gene-small molecule perturbation associations by differential expression of gene following small molecule perturbation
Measurement: gene expression by L1000 assay

Increased expression (19):
SMIM40 MCOLN1 WIF1 MYLK PRR15L RFX5 GTF2H4 TXNL1 NPY1R SPARCL1 RFNG MGP TGIF1 HS3ST2 ZNF516 IDH3B RBP1 MYG1 ALDH1A1

Decreased expression (11):
PSMD10, DIPK1A, SLC25A46, PLS1, CDPF1, ATG4A, CTSL, RALGDS, SH3TC1, HPRT1, RPS6KA4
